Gene list: Ataluren
Species: Homo sapiens
Database: Enrichr library LINCS L1000 Chem Pert Consensus Sigs
Set type: genes differentially expressed after treatment with a drug or compound
Resource: https://maayanlab.cloud/sigcom-lincs/#/Download

Up-regulated or higher (246):
GATAD2A, CHMP4A, CADPS2, PTX3, MT1G, ZCCHC24, ZSCAN18, EPHB4, ARHGEF3, ARG2, DPYD, CES2, TMEM158, TRAPPC3, ARNT2, LAMA4, BASP1, NACC2, ATXN10, SLC24A3, MT2A, STK26, TBX21, RANBP1, PRG2,
ABCC8, TESK1, KCNMA1, SSR4, RRAS2, PEA15, PRTN3, ILF2, TNFRSF11B, NOTCH2, MT1E, CNN3, SLC25A13, GCG, OSBPL10, EXT1, TCEAL2, HLA-DPA1, EEF1A2, AKR7A2, MT1X, TRPS1, MT1HL1, CCL5, TPH1,
PPL, SOCS1, GNA11, ORC1, RAP2C, TAF15, S100A14, TGM2, PDLIM4, GZMA, KLHDC10, SLC2A5, RAB38, MET, RAD23B, HDDC2, ZNF544, HNMT, PCP4, KIF20A, ACP2, SLC7A5, SLC25A15, MAGOH, PCSK1,
ZNF586, CXCL9, PUS7, CD70, PCGF2, G6PD, PLA2G4A, CD44, PRMT1, LTF, FIS1, NCOR2, PLK2, USP48, CXCL13, TST, GPI, NUSAP1, CHGA, NXN, POLR1D, EDN3, CCDC86, PTPRF, OLFM4,
NPM3, IFNG, PDGFC, CYP1B1, CDCA4, CCL4, AXIN1, ENPP2, HES1, IFRD2, CAST, PKP4, AP2S1, SLC25A14, ERF, CTSZ, EXOSC4, DEPTOR, GPD1L, PFDN5, SI, NKG7, TNC, UQCRFS1, AGRN,
NR3C1, EBI3, PDZK1IP1, NUPR1, DNAJC12, ZNF768, SRC, MRPL4, SEMA4C, CALD1, ZNF468, MAP3K5, PHB2, ALDOB, IFITM1, DKK1, ROBO1, KRT19, SLC6A8, PACSIN3, CHI3L2, ZNF512B, CAPG, MT1H, SUPV3L1,
S100A9, CAV2, YBX3, UAP1, NID1, TFAP2C, SLC25A17, GSE1, TRIB2, DLD, DLG5, RNASE2, ZWINT, SERPINB2, RAB13, SLC7A1, QPCT, CHI3L1, COQ2, WNT5A, STAT1, PRKCA, ID1, SHISAL1, CPB1,
TGFB1, RRM2, ANPEP, PAEP, DMBT1, POLD2, PIEZO1, DLG1, ADAMDEC1, TRIP6, GULP1, MEST, HOXA10, CCL19, TXNDC9, CD40, GRIA2, CPA3, FHL1, MLF2, CDCP1, PFKM, MEX3D, TGFA, TLR4,
GJA1, SERPINA1, MDFIC, PIGB, GPER1, CDC42EP3, PLAAT4, MALL, GALNT3, ECHDC2, PEG10, PHLDA2, CCNF, ZNF532, NADK, PENK, OBSL1, RXRA, HSPA4, FGG, PCSK1N, UNC119B, GPR18, WASF1, FEZ2,
IFITM3, GRWD1, CLIC3, BEX1, HSPA8, VAMP8, PTP4A1, CHST2, MAMLD1, PRR16, PDAP1, PRDX2, SMAD6, GZMB, GPNMB, LMO4, MRPS2, XYLT1, ALDH3A2, HLA-DQB1, RNF146

Down-regulated or lower (245):
ABCC5 ABCG1 ABLIM1 ACKR3 ACTA2 ACTG2 ADAM10 ADD3 ADH5 ADM AEBP1 AFP AKR1C1 AKR1C2 ANKRD6 ANO1 APOD AQP1 AQP3 AREG ARHGAP25 ARHGAP26 ARHGAP29 ARHGDIB ARL6IP5
ASPN ASRGL1 ASS1 ATF3 ATP1A2 ATP6V1G1 ATP8B1 AVPI1 BHLHE41 BIK BMP2 BPHL BRD2 BTBD3 CAMTA1 CCL20 CCN2 CCNL1 CD200 CD36 CD47 CD52 CDKN1A CDKN1B CDKN2A
CDS2 CEACAM5 CELF2 CHL1 CILP CLDN3 CLDND1 CLIC5 COL10A1 COMP COX5A CP CSRP2 CTSV CUEDC1 CXCL14 CXCL2 CXCL3 CXCL8 CYP2J2 DAAM1 DAPK1 DCK DDX3Y DDX42
DHRS2 DPYSL2 DUSP11 DUSP6 DYRK3 ECM1 EGFL6 EGLN3 EIF1AY ELOC EPHB2 ERAP2 ERBB4 ETS2 F2RL1 FABP4 FABP5 FABP7 FASTKD5 FBXW12 FGFR1 FILIP1L FKBP14 FMO2 FN1
FOSB FOXF1 FRMD4B FSTL1 FYB1 GAL GDF15 GGH GPR183 GPX2 GRB2 GREM1 HAL HAUS2 HBB HILPDA HLA-DQA1 HOMER2 HOXB7 HS3ST2 HSD17B11 HSDL2 HSPA1A HSPA6 IDE
IER3IP1 IER5 IFI27 IFNAR2 IGF2BP3 IGSF3 IKBKE IKZF1 IL17RB IL1R1 IRF7 ISOC1 ITGB1BP1 KDM5D KLF6 KLK7 KRT1 KRT2 LAPTM4B LAPTM5 LEPROTL1 LGALS3BP LPAR2 LPL LRRC15
LRRC17 LTB MAB21L1 MAOB MAP7 MATN2 MCAM MECOM MFHAS1 MTUS1 MX1 MYB MYH11 MYLK NAB1 NETO2 NID2 NPIPB3 NPR3 NRN1 NUP85 OAS1 OPHN1 PCDH9 PCNA
PCSK5 PDGFRL PDZD2 PECR PFKL PIP PIR PLAAT3 PLPP2 PNISR PPARG PRKAR2B PROM1 PTN PTPRC PTPRN2 RAB40B RAPGEF5 RASSF2 RELN RETREG1 RGCC RGS5 RPS4Y1 SARAF
SCD5 SELENOP SERINC5 SFRP4 SLC12A2 SLC2A3 SLC35E3 SLC39A8 SMAD2 SORL1 SOX17 SPIN1 SPON1 SRPX2 SRSF5 SSR3 ST6GALNAC5 STAB1 STEAP1 SYT1 SYT17 TCF4 TCF7 TCTN2 TFF3
TGFBI THBS2 THBS4 TMBIM6 TMEM230 TMEM50B TMEM63A TNFAIP6 TNFSF4 TSPAN8 TUBB2A TUBB2B TYRP1 UCP2 UPK1B VTCN1 WSB1 ZBTB38 ZNF160 ZNF706
